# Increased resistance to virus in Vero-E6|VERO C1008, Virus: SARS-CoV-2/SB3-TYAGNC 0.001 MOI

Organism: Homo sapiens
Source: BioGRID ORCS
Library: Toronto Knockout version 3 (TKOv3) (CRISPRn, knockout, Cas9)
Format: Pool, positive selection
Genes scored: 11835
Analysis: Quantitative genetic interaction (qGI) method (Chan, 2022)
Hit criterion: Score.1 (Differential score) > 0.0 AND Score.2 (FDR) < 0.2
Study: Chan K (2022), PMID 36597481

A genome-wide CRISPR screen was carried out to select for host factors required for SARS-CoV-2 cytotoxicity. Positive hits were identified using a modified quantitative genetic interaction (qGI) scoring method.  None of the identified gene hits selected by SARS-CoV-2 exposure were identified as essential fitness genes in the accompanying cell-essential CRISPR screen in the same cell line. (Virus exposure for 16 days at MOI = 0.001.)

Hits (31):
- ACE2 (angiotensin converting enzyme 2): Differential score 7.19
- HNF1B (HNF1 homeobox B): Differential score 4.74
- PHIP (PHIP subunit of CUL4-Ring ligase complex): Differential score 4.02
- KEAP1 (kelch like ECH associated protein 1): Differential score 3.85
- ARID1A (AT-rich interaction domain 1A): Differential score 3.82
- MED12 (mediator complex subunit 12): Differential score 3.79
- SMARCA4 (SWI/SNF related BAF chromatin remodeling complex subunit ATPase 4): Differential score 3.78
- UBXN7 (UBX domain protein 7): Differential score 3.77
- DYRK1A (dual specificity tyrosine phosphorylation regulated kinase 1A): Differential score 3.74
- DPF2 (double PHD fingers 2): Differential score 3.58
- UBE2M (ubiquitin conjugating enzyme E2 M): Differential score 3.45
- USP10 (ubiquitin specific peptidase 10): Differential score 3.41
- PHF6 (PHD finger protein 6): Differential score 3.28
- RMC1 (regulator of MON1-CCZ1): Differential score 3.11
- NCSTN (nicastrin): Differential score 2.94
- SUV39H2 (SUV39H2 histone lysine methyltransferase): Differential score 2.93
- JMJD6 (jumonji domain containing 6, arginine demethylase and lysine hydroxylase): Differential score 2.76
- STK11 (serine/threonine kinase 11): Differential score 2.76
- RAD54L2 (RAD54 like 2): Differential score 2.73
- VPS16 (VPS16 core subunit of CORVET and HOPS complexes): Differential score 2.73
- SMARCAD1 (SNF2 related chromatin remodeling ATPase with DExD box 1): Differential score 2.72
- TADA1 (transcriptional adaptor 1): Differential score 2.67
- CNOT4 (CCR4-NOT transcription complex subunit 4): Differential score 2.6
- CUL3 (cullin 3): Differential score 2.48
- CCDC3 (coiled-coil domain containing 3): Differential score 2.47
- NRIP1 (nuclear receptor interacting protein 1): Differential score 2.46
- TADA2B (transcriptional adaptor 2B): Differential score 2.31
- BRD2 (bromodomain containing 2): Differential score 2.27
- DHX29 (DExH-box helicase 29): Differential score 2.22
- ELOA (elongin A): Differential score 2.12
- ACVR1B (activin A receptor type 1B): Differential score 1.76

Cells: Vero-E6|VERO C1008 (African green monkey kidney cell line)
Setup: Virus Exposure, 16 Days, Virus: SARS-CoV-2/SB3-TYAGNC 0.001 MOI
Phenotype: response to virus
